Organism: Homo sapiens
Source: Harmonizome dataset LINCS L1000 CMAP Signatures of Differentially Expressed Genes for Small Molecules
Set type: small molecule perturbation
Association: gene-small molecule associations by differential expression of gene following small molecule perturbation
Measurement: gene expression by L1000 assay

Increased expression (14):
- PLPP3 (phospholipid phosphatase 3)
- MAGEA3 (MAGE family member A3)
- GCLC (glutamate-cysteine ligase catalytic subunit)
- CD14 (CD14 molecule)
- TKT (transketolase)
- FOSL1 (FOS like 1, AP-1 transcription factor subunit)
- AKR1C1 (aldo-keto reductase family 1 member C1)
- MAGEA12 (MAGE family member A12)
- ME1 (malic enzyme 1)
- HMOX1 (heme oxygenase 1)
- TSKU (tsukushi, small leucine rich proteoglycan)
- MAGEA6 (MAGE family member A6)
- GCLM (glutamate-cysteine ligase modifier subunit)
- CD163 (CD163 molecule)

Decreased expression (11):
- XPNPEP1 (X-prolyl aminopeptidase 1)
- RGS5 (regulator of G protein signaling 5)
- PCP4 (Purkinje cell protein 4)
- GREM1 (gremlin 1, DAN family BMP antagonist)
- ANXA3 (annexin A3)
- ZBTB18 (zinc finger and BTB domain containing 18)
- PPARG (peroxisome proliferator activated receptor gamma)
- CDKN1B (cyclin dependent kinase inhibitor 1B)
- PRSS3 (serine protease 3)
- RGS2 (regulator of G protein signaling 2)
- ADD3 (adducin 3)

Gene set: BRD-K00555438_2-Phenyl-quinoline-4-carboxylic acid [4-(thiazol-2-ylsulfamoyl)-phenyl]-amide MLS-0206672.0001_HT29_6.0_h_10.0_um
